Silenced gene: PRR36
Species: Homo sapiens
Database: CM4AI KOLF21J CRISPRi Gene Perturbation Atlas, Harmonizome

Up-regulated genes (237):
AASDHPPT, ABCB11, ABCG5, ADAMTS20, ADTRP, AGTR1, ALDH5A1, ALPG, ANXA3, AP4E1, APOBEC4, ARGFX, ATAD1, ATP13A5, AVPR1B, B3GALT5, C11orf16, C1orf105, C20orf204, C2CD4B, C3AR1, C4orf50, C7orf57, CAB39, CAPZA2,
CCDC126, CD209, CD300A, CDC16, CEACAM21, CELF3, CEP85L, CFAP184, CFAP99, CFHR3, CIMIP5, CLIC5, CLYBL, CNOT9, CORO2B, CPO, CRX, CRYBB2, CRYZL2P-SEC16B, CTSW, CXCL2, CYP4A11, DDX4, DMRT1, DTYMK,
EGR2, EIPR1, ENPP7, EPO, ERVW-1, ETFRF1, EVPLL, FAM228A, FAM9C, FBXO38, FOXG1, FPR2, GAS2L2, GBP4, GDA, GDF10, GDF6, GDF9, GFI1, GJA3, GNA15, GPR62, GPR83, GPX5, GRK1,
H4C2, HAND2, HEATR9, HELT, HRH3, HS3ST6, HSPA6, HTRA4, HUS1B, IKZF3, IL21R, IL27, ISL2, JAML, KCNIP4, KCNMA1, KCNMB1, KIF13A, KXD1, KYNU, LAX1, LCN8, LDHC, LGALS2, LOC124900192,
LRG1, LRP8, LRRC61, LRRC71, LRRN4, LY6G6D, LYL1, MAB21L3, MAG, MAPT, MCCD1, MCFD2, MED8, MEGF9, METTL15, MOV10L1, MS4A12, MS4A13, MS4A5, MS4A6E, MSL3, MUC5B, NAA38, NANOS3, NEUROD1,
NHERF1, NHLRC2, NIPAL4, NKX6-3, NME3, NUTM2B, OAS3, OGDHL, ONECUT3, OR52I2, OR6F1, OR9Q1, OXGR1, P2RX1, P2RY10, PCDHA13, PHACTR3, PIGL, PIWIL1, PLA2G4D, PLAAT2, PLGLB2, PNLIPRP1, POTEI, POU2AF1,
PPEF2, PPP1R14C, PROP1, PROX2, PRR35, PRSS57, PSD2, RAB33B, RBP4, RHOJ, RHOXF2, RIMS4, RNASEL, RNF227, RNGTT, RRAD, RSPH4A, SAA2, SACK1D, SCRT2, SH3TC2, SIAH1, SIGLECL1, SLC12A1, SLC17A8,
SLC22A10, SLC22A7, SLC25A52, SLC26A4, SLC52A1, SLC6A12, SLCO1C1, SLCO2B1, SMIM33, SNRNP70, SNX20, SP2, SPATA46, ST18, SULT1C2, SYNPO2L, TBC1D28, TBC1D3L, TBPL2, TCFL5, TCHHL1, TEKT2, TENT5D, TEP1, TFAM,
TFR2, TGM4, THSD4, TMEM121, TMEM134, TMEM255B, TMEM275, TNFRSF13B, TNFSF13, TOPAZ1, TPSB2, TRAPPC8, TRIM7, TRPC5OS, TSPO2, TTC31, TTR, TUSC2, TYSND1, UBA7, USP34, WASHC2A, WDR64, XKR3, ZAR1,
ZC3H11D, ZDHHC24, ZIC4, ZNF143, ZNF337, ZNF569, ZNF600, ZNF706, ZNF726, ZNF831, ZNF860, ZSCAN4
